Organism: Homo sapiens
Source: Harmonizome dataset Tahoe Therapeutics Tahoe 100M Perturbation Atlas
Set type: drug perturbation
Association: gene-drug perturbation associations by differential expression of gene following drug perturbation
Measurement: gene expression by RNA-seq

Increased expression (100):
- GPRC5A (G protein-coupled receptor class C group 5 member A)
- TXNRD1 (thioredoxin reductase 1)
- ERRFI1 (ERBB receptor feedback inhibitor 1)
- EEF2 (eukaryotic translation elongation factor 2)
- HSP90AB1 (heat shock protein 90 alpha family class B member 1)
- HSPA5 (heat shock protein family A (Hsp70) member 5)
- PABPC1 (poly(A) binding protein cytoplasmic 1)
- POTEF (POTE ankyrin domain family member F)
- EREG (epiregulin)
- DYNC1H1 (dynein cytoplasmic 1 heavy chain 1)
- SLC38A2 (solute carrier family 38 member 2)
- CANX (calnexin)
- UAP1 (UDP-N-acetylglucosamine pyrophosphorylase 1)
- EZR (ezrin)
- EEF1A1 (eukaryotic translation elongation factor 1 alpha 1)
- PGK1 (phosphoglycerate kinase 1)
- TM4SF1 (transmembrane 4 L six family member 1)
- PHLDB2 (pleckstrin homology like domain family B member 2)
- LOC112694756 (uncharaterized LOC112694756)
- RAI1 (retinoic acid induced 1)
- AHNAK (AHNAK nucleoprotein)
- TMEM123 (transmembrane protein 123)
- TOP2A (DNA topoisomerase II alpha)
- YWHAG (tyrosine 3-monooxygenase/tryptophan 5-monooxygenase activation protein gamma)
- CENPF (centromere protein F)
- GPAT3 (glycerol-3-phosphate acyltransferase 3)
- RTN4 (reticulon 4)
- APP (amyloid beta precursor protein)
- VIM (vimentin)
- ITGB1 (integrin subunit beta 1)
- HSP90AA1 (heat shock protein 90 alpha family class A member 1)
- XPO1 (exportin 1)
- SLC20A1 (solute carrier family 20 member 1)
- YWHAE (tyrosine 3-monooxygenase/tryptophan 5-monooxygenase activation protein epsilon)
- KMT2E (lysine methyltransferase 2E (inactive))
- NUP58 (nucleoporin 58)
- PPP2R2A (protein phosphatase 2 regulatory subunit Balpha)
- SMURF2 (SMAD specific E3 ubiquitin protein ligase 2)
- PODXL (podocalyxin like)
- SCD (stearoyl-CoA desaturase)
- ADAM17 (ADAM metallopeptidase domain 17)
- ERO1A (endoplasmic reticulum oxidoreductase 1 alpha)
- KMT2C (lysine methyltransferase 2C)
- NAMPT (nicotinamide phosphoribosyltransferase)
- PRKDC (protein kinase, DNA-activated, catalytic subunit)
- IGF2BP2 (insulin like growth factor 2 mRNA binding protein 2)
- AFF4 (ALF transcription elongation factor 4)
- LDHA (lactate dehydrogenase A)
- HSPA8 (heat shock protein family A (Hsp70) member 8)
- YWHAQ (tyrosine 3-monooxygenase/tryptophan 5-monooxygenase activation protein theta)
- HSPA9 (heat shock protein family A (Hsp70) member 9)
- TMEM41B (transmembrane protein 41B)
- WDR43 (WD repeat domain 43)
- CNOT1 (CCR4-NOT transcription complex subunit 1)
- IGF2BP3 (insulin like growth factor 2 mRNA binding protein 3)
- DENND5A (DENN domain containing 5A)
- MKI67 (marker of proliferation Ki-67)
- CKAP5 (cytoskeleton associated protein 5)
- PRRC2B (proline rich coiled-coil 2B)
- TNPO1 (transportin 1)
- PRPF8 (pre-mRNA processing factor 8)
- FLNB (filamin B)
- ADGRG6 (adhesion G protein-coupled receptor G6)
- TRIP12 (thyroid hormone receptor interactor 12)
- PYGB (glycogen phosphorylase B)
- EIF4G1 (eukaryotic translation initiation factor 4 gamma 1)
- KHDRBS1 (KH RNA binding domain containing, signal transduction associated 1)
- WAC (WW domain containing adaptor with coiled-coil)
- ARHGAP5 (Rho GTPase activating protein 5)
- KDM3A (lysine demethylase 3A)
- ADAR (adenosine deaminase RNA specific)
- YWHAZ (tyrosine 3-monooxygenase/tryptophan 5-monooxygenase activation protein zeta)
- MAP1LC3B (microtubule associated protein 1 light chain 3 beta)
- PUM2 (pumilio RNA binding family member 2)
- BCAR3 (BCAR3 adaptor protein, NSP family member)
- SPAG9 (sperm associated antigen 9)
- EIF4G2 (eukaryotic translation initiation factor 4 gamma 2)
- NUP153 (nucleoporin 153)
- TPX2 (TPX2 microtubule nucleation factor)
- PDIA6 (protein disulfide isomerase family A member 6)
- PLK2 (polo like kinase 2)
- SINHCAF (SIN3-HDAC complex associated factor)
- AP2B1 (adaptor related protein complex 2 subunit beta 1)
- KIF5B (kinesin family member 5B)
- PRRC2A (proline rich coiled-coil 2A)
- ANLN (anillin, actin binding protein)
- SERPINA3 (serpin family A member 3)
- SET (SET nuclear proto-oncogene)
- WWTR1 (WW domain containing transcription regulator 1)
- MYH9 (myosin heavy chain 9)
- IPO7 (importin 7)
- JMJD1C (jumonji domain containing 1C)
- SYNCRIP (synaptotagmin binding cytoplasmic RNA interacting protein)
- RLF (RLF zinc finger)
- UBE2G1 (ubiquitin conjugating enzyme E2 G1)
- UBR4 (ubiquitin protein ligase E3 component n-recognin 4)
- CTNNA1 (catenin alpha 1)
- HOOK2 (hook microtubule tethering protein 2)
- NCAPD2 (non-SMC condensin I complex subunit D2)
- ACTR2 (actin related protein 2)

Decreased expression (100):
- MT2A (metallothionein 2A)
- TMSB10 (thymosin beta 10)
- TP63 (tumor protein p63)
- PTMA (prothymosin alpha)
- GBE1 (1,4-alpha-glucan branching enzyme 1)
- FTL (ferritin light chain)
- IMMP2L (inner mitochondrial membrane peptidase subunit 2)
- DST (dystonin)
- CADM2 (cell adhesion molecule 2)
- RPS8 (ribosomal protein S8)
- RPS19 (ribosomal protein S19)
- ZDHHC14 (zDHHC palmitoyltransferase 14)
- CSMD3 (CUB and Sushi multiple domains 3)
- PSD3 (pleckstrin and Sec7 domain containing 3)
- TNS3 (tensin 3)
- RPL37A (ribosomal protein L37a)
- PRELID2 (PRELI domain containing 2)
- RPL23 (ribosomal protein L23)
- RPL36 (ribosomal protein L36)
- EFNA5 (ephrin A5)
- RPL35A (ribosomal protein L35a)
- KCNMA1 (potassium calcium-activated channel subfamily M alpha 1)
- HDAC9 (histone deacetylase 9)
- RPL31 (ribosomal protein L31)
- NFAT5 (nuclear factor of activated T cells 5)
- RPS6 (ribosomal protein S6)
- RPL26 (ribosomal protein L26)
- RPS3 (ribosomal protein S3)
- IL1RAPL1 (interleukin 1 receptor accessory protein like 1)
- SDK1 (sidekick cell adhesion molecule 1)
- RPLP1 (ribosomal protein lateral stalk subunit P1)
- RPL12 (ribosomal protein L12)
- EPHA4 (EPH receptor A4)
- RPS12 (ribosomal protein S12)
- SEMA3A (semaphorin 3A)
- ZSWIM6 (zinc finger SWIM-type containing 6)
- INTS6 (integrator complex subunit 6)
- SP100 (SP100 nuclear body protein)
- HLA-B (major histocompatibility complex, class I, B)
- MT1E (metallothionein 1E)
- AGAP1 (ArfGAP with GTPase domain, ankyrin repeat and PH domain 1)
- RPL9 (ribosomal protein L9)
- DDX60L (DExD/H-box 60 like)
- CFAP299 (cilia and flagella associated protein 299)
- SEMA3C (semaphorin 3C)
- RPL34 (ribosomal protein L34)
- RPL17-C18orf32 (RPL17-C18orf32 readthrough)
- EXOC4 (exocyst complex component 4)
- ENO2 (enolase 2)
- EHBP1 (EH domain binding protein 1)
- PDE10A (phosphodiesterase 10A)
- TSC22D1 (TSC22 domain family member 1)
- DPYD (dihydropyrimidine dehydrogenase)
- LPP (LIM domain containing preferred translocation partner in lipoma)
- KDM4C (lysine demethylase 4C)
- IFITM1 (interferon induced transmembrane protein 1)
- RPS27 (ribosomal protein S27)
- AEBP2 (AE binding protein 2)
- TTC3 (tetratricopeptide repeat domain 3)
- RPL19 (ribosomal protein L19)
- EGFR (epidermal growth factor receptor)
- RPS29 (ribosomal protein S29)
- B2M (beta-2-microglobulin)
- RASSF8 (Ras association domain family member 8)
- RPL11 (ribosomal protein L11)
- RPL35 (ribosomal protein L35)
- FNIP1 (folliculin interacting protein 1)
- RPL37 (ribosomal protein L37)
- RPL27 (ribosomal protein L27)
- SLC39A10 (solute carrier family 39 member 10)
- MCTP1 (multiple C2 and transmembrane domain containing 1)
- TBCA (tubulin folding cofactor A)
- MBD5 (methyl-CpG binding domain protein 5)
- PLSCR1 (phospholipid scramblase 1)
- RPL28 (ribosomal protein L28)
- SLCO1B3-SLCO1B7 (SLCO1B3-SLCO1B7 readthrough)
- RPS21 (ribosomal protein S21)
- RPS14 (ribosomal protein S14)
- GNGT1 (G protein subunit gamma transducin 1)
- RIGI (RNA sensor RIG-I)
- RPL18 (ribosomal protein L18)
- NPAS2 (neuronal PAS domain protein 2)
- ZBTB20 (zinc finger and BTB domain containing 20)
- RPS17 (ribosomal protein S17)
- NEK10 (NIMA related kinase 10)
- PRKCE (protein kinase C epsilon)
- KDM4B (lysine demethylase 4B)
- SMYD3 (SET and MYND domain containing 3)
- OGDH (oxoglutarate dehydrogenase)
- HERC4 (HECT and RLD domain containing E3 ubiquitin protein ligase 4)
- BICD1 (BICD cargo adaptor 1)
- RAD51B (RAD51 paralog B)
- WDR27 (WD repeat domain 27)
- DENND1A (DENN domain containing 1A)
- PIAS2 (protein inhibitor of activated STAT 2)
- PALM2AKAP2 (PALM2 and AKAP2 fusion)
- RPL5 (ribosomal protein L5)
- RNF213 (ring finger protein 213)
- ZC3HAV1 (zinc finger CCCH-type containing, antiviral 1)
- DNER (delta/notch like EGF repeat containing)

Set: Bisoprolol (hemifumarate)_MIA PaCa-2
Bisoprolol (hemifumarate) perturbation in MIA PaCa-2 cell line (Tahoe Therapeutics)
